# K562_Valproic acid sodium salt_100nM_24h

Organism: Homo sapiens
Source: Harmonizome dataset Sci-Plex Drug Perturbation Signatures
Set type: drug perturbation
Association: gene-drug perturbation associations by differential expression of gene following drug perturbation
Measurement: gene expression by RNA-seq

Valproic acid sodium salt 100nM perturbation in K562 cell line at 24h timepoint (Sci-Plex)

Increased expression (500):
PRKCB PICALM MAML2 CHD4 ZCCHC7 PRKCA USP34 RORA PDS5A FAM13A CNKSR3 SIK3 CENPF EYA3 LARP4B KDM5B ALDH1A2 RUNX1 ARHGAP6 KRT18 CAMKMT BRIP1 TBL1X XPO7 NCAM2
FGF13 DNAJC6 EXPH5 ZFPM2 RYBP DOCK9 MARCHF7 PTP4A2 MLLT10 DCHS2 HELZ TYW1B RSRP1 BMP2K ABL2 TIAM2 ARID4B KIF13A PI4KA BACH2 CHST11 PRR11 MED27 NR6A1 UBR2
SLC6A6 SND1 MAP2K5 BDP1 SLTM PUS7 UQCC1 WAC INVS IARS1 PSMD5 BCAS3 ANK1 ACIN1 DYNC2I1 PRELID2 NIPBL USP48 H4C3 SLCO2B1 KCTD20 ATP11B PHGDH AP1G1 GSE1
ABCC1 METTL15 PARD3B RAB10 TFPI FAM222B BTRC CCM2 CELF1 KIF2C OXSR1 LRPPRC NCOR1 APPBP2 PRP4K SCN9A DIAPH3 CDK5RAP2 HIVEP1 SGMS1 SPIRE1 MAN2A1 SCAF8 SIPA1L1 UBXN7
UBE4B FCHSD2 JARID2 PACS1 SPC25 DCAF7 ANKRD13C SSBP3 NKTR RAPGEF1 ZEB2 SLIT2 FYB1 VEZT PHTF2 DNAJC11 MYCBP2 EXOC4 CR1L AEBP2 EVL CBFB SEPTIN6 HDAC4 RBM39
ATP11C FBXL17 ARL15 UPF2 RHD NAT10 RREB1 CIZ1 NECTIN2 ADGRL1 CUX1 ANKS6 CRPPA MBOAT2 EXOC6 DDX50 ANK3 MINDY2 SLA2 PAFAH1B1 FBL EIF3I TBC1D14 TMEM245 SBF2
SERGEF RAI14 SAMD4B TNFAIP8 TRPS1 PIK3C2A TEC PCDH9 CDK13 ANKRD11 RAD51B MOB1B SMG6 HADHB MFSD2B ARHGEF11 LATS1 DENND4C RPAP3 DYNC2I2 SACK1H RAB3GAP1 STAG2 CEP152 CENPP
ANXA11 TAF12 CREG1 NR2F2 SMYD3 RNF115 SBNO1 H2AZ2 RPL13A KIAA0319L NCOA6 TP53BP2 ARID4A RLF RAP1GDS1 TBK1 TXLNA CLTCL1 RPS2 FYCO1 CDKL1 IQCK SDCCAG8 SPG11 HACD3
FAM168B FBXO11 MMS19 BUB3 ILRUN GLYR1 ZNF518A ATG7 MMP12 ASPM MAP3K14 NPEPPS NCAPD3 RPL14 CSTPP1 MRPS10 RPS6KB1 LGR4 PRPF40B CCDC6 GABBR1 PDLIM5 EIF3B MRPL19 ATE1
TM9SF3 ROBO2 TMOD1 COP1 IPO9 UBR1 FTO NRIP1 OLA1 RBSN XPO4 FAU RABGAP1L EPB41L2 GTF2I ATP6V1A SCLT1 MPZL1 PMEPA1 UBE2L3 DENND1B TSLIG3B IMMP2L PPM1H PGPEP1
YWHAE PBRM1 MAP7D1 NEK7 EGF POLG2 GALNT10 SCAI ARHGEF3 FARS2 FUBP1 UBE2R2 PIGL VTI1A ZNF562 RBBP6 RPL23A PCDHB16 FSCN1 H1-10 RB1CC1 ZZEF1 TIMM17A SLC25A15 VCP
RBM19 NUP62 SYNJ2 RBM5 CAPZA2 COG7 HDAC3 SFI1 SENP5 ZNF292 WDFY1 NQO2 CCAR1 PTPN12 CFAP161 ERC1 PFN1 FOXP1 PPP6R3 EVI5 GGA2 GON4L UBQLN1 HS6ST3 AGO2
P3H1 TRAP1 ZNF431 PHIP PPIL4 NFATC2 STAT5A MCM3AP GLTP CMC4 IGF2BP3 DMTF1 EIF3D SNX25 ZNF160 SORT1 SLF1 RSBN1 CLIP2 ATF6 ZGRF1 MARCKSL1 SPPL2A HDAC5 BUB1B
SEPTIN7 RAD23B STRIP2 CHD1 SLC35E1 ZNF586 KIF18A ACBD6 EPC1 EYS MFAP1 LMNA IGSF1 SHPRH TP53RK AGO3 SEC24B XPO1 ELAPOR2 KIFBP LRRCC1 CSMD1 TANC2 SEC31A SPAG9
BAIAP2L1 INTS1 KCNJ14 CFAP299 UBAP2 PRKACB EIF3A WWOX KIAA1328 CTDSPL MRPL47 HNRNPK SLC39A11 PODXL2 ATIC ABI1 NMT1 LRBA USP32 ARL5A SS18L1 ATRN COX8A CASK STRN
KNL1 CEP128 UBIAD1 FAM174B NTMT1 PSMD2 ADGRE2 MITF CPEB1 DMXL1 CLTC AFF4 SEC22A ZC3H6 FOSL1 AMFR NUP98 ZFYVE28 NFE2L2 HERC1 CCDC150 PARD6B ZNF721 CLSPN STXBP3
NT5C3A PAN3 AGAP6 PPP2R2D UBAC2 PDSS1 ANTXR2 SLC35D4 USP42 INTS7 ZNF148 DEXI PRPF40A ACVR1 VDAC2 SLC38A9 TTBK2 SMC4 TMTC3 BTAF1 EPB41L5 FBXO9 NAA38 SDHC GLMN
RPGR MYEOV GIT1 HIPK2 CD58 SEM1 CPED1 ZMYM2 GAB2 PARP1 GOLGA4 VAPA PRPF3 DNTTIP2 RNF214 DHRS3 SLC25A16 PRKRA STK24 MIGA2 DDX17 EXOC2 UBE2Q2 ANGPT1 DKC1
SIN3A GNAI3 NADK2 CDKAL1 DHDDS MED13L KIF5B SUCO CCDC69 EIF2AK2 TRIP12 ASPH PPP1R12C SART3 G3BP2 TMX4 LDAH SLX4 WDR43 NBAS RC3H2 TMEM165 ABI2 BAZ2A GATA2
FARSA ZYG11A DCTN4 ZFP36L2 DOCK11 COPS4 MRPS5 KLF16 PDAP1 MARK2 ESCO2 FKBP11 PML MVD PANK3 ZMPSTE24 ANKS1A MARCHF8 DLGAP4 WDR76 INPP5B ARHGAP24 CEP250 GRID1 TRAF3

Decreased expression (500):
MUSK, ZMYND8, VCL, GAPDH, HSP90B1, FNDC3B, ACACA, MYO1D, FLNA, PPP1R9B, YES1, STXBP5, PKN2, MAPK1, NUP214, GPC5, SCARB1, GNAQ, RPS8, NFATC2IP, TTC28, ACTN4, MBNL1, DNAJC1, SLC2A3,
FBXL13, TIMP1, CMIP, TCF12, TAF15, RBMX, HPCAL1, DOCK8, ETF1, VMP1, ATF7IP2, ATXN7L1, BSG, GART, GNPDA1, STAU1, SRSF4, STAT5B, MACF1, ZDHHC14, RTN3, DCAF6, SETD5, MSN, RAP1B,
GLUL, CAPZB, PLCL1, UBE2E1, AKAP9, PDIA3, CALU, SLC25A13, MKLN1, MTOR, XIAP, CCDC88A, CSPP1, SOS1, FHIT, RPLP0, ENO1, FBXW11, RBM15, CUL1, SMCHD1, LTBP1, HEATR1, PRRC2C, OGT,
PRKDC, CCDC47, SERBP1, PPIB, IPO7, PAICS, HSPA5, RPS5, TBL1XR1, NASP, P2RX1, LDHA, FANCI, CDC14A, BRAF, SRRM2, OCIAD1, SENP6, NUP153, CCDC57, TRIM27, NUP210, ABCC4, RALY, MARK3,
HBG2, TUBB, KDM2B, TAB2, ADGRB3, BCL2L1, SRP72, ZNF638, RPN2, UBE3C, CTSD, RNF4, DGCR2, HMGCS1, SMC1A, BRWD1, SFPQ, PRRC2B, GSK3B, RPL37, RBM28, ASAP1, YME1L1, RFX7, CNOT10,
NETO2, AVL9, LAMP2, NFAT5, PACSIN2, KDELR1, RNF217, USP6NL, ST6GAL1, ST3GAL3, HP1BP3, TASOR2, CCDC91, RPS18, CAPRIN1, PRKCSH, FANCD2, MBOAT7, PPP1R10, PNPT1, FRS2, CCNI, PHKB, HBZ, WWP2,
MTCL2, TAOK1, H2AC6, MRPS25, DROSHA, DHCR7, STIP1, GPBP1L1, EEF1D, INSIG1, KMT2A, C11orf58, ARHGAP21, USP9X, CEP170, MAD1L1, PCMT1, MARCHF6, XRCC5, VPS45, POM121, KDELR2, SCFD1, GNAS, RNF216,
CENPE, AATF, ELOF1, AGO1, GABRG3, RBM33, KNTC1, ERI1, BICRAL, GLG1, WAPL, CEP295, EGLN1, HSPD1, PARK7, PEX14, NFYC, TMEM181, PARN, INTS4, TRPC4AP, HDAC8, N4BP2, TOP2B, EIF3H,
NUCB1, EIF4E, CDC123, RHOBTB3, TOX4, PLOD1, TET1, BTBD1, SLC37A3, LIN9, COX10, DEK, TRIM24, ENOX2, ADAMTS3, FARP2, EMP3, LARP1B, NCOR2, HLCS, PTGES3, ARHGAP11B, TBCE, MCM4, QSER1,
PTBP2, KDM4B, SUPT3H, TAF2, TRA2A, TNPO3, PXDN, GAN, ZFAND3, DNAJC9, CLSTN1, SKIC3, CBFA2T2, PRKRIP1, TTC7B, C6orf62, MEF2C, RAD18, RPS16, CHCHD3, PCCA, TANK, LMLN, TAOK3, DCAF10,
ATP5F1D, RANBP10, ACTR2, RPAP2, LRRC8B, MAPK8, GTF2F2, CHD8, SRRM1, EIF3M, SMURF2, ADD3, SRSF11, RPS6KA3, UNC13D, MMS22L, GPBP1, SEC16A, PCM1, ATAD2, STAT3, RAB7A, TBC1D22B, GABPB1, C6orf89,
GOLIM4, POLK, P4HA1, ANKRD12, UPF3A, KPNA6, SERPINB6, LTAP1, ELOVL5, RPL32, MAGT1, GOLGB1, RANBP9, TMBIM6, DFFA, ADIPOR2, SUMF2, COA1, SNRNP40, ATAD3A, SUCLG1, ENOSF1, PPP6R2, CORO1C, KDM6A,
PAIP1, HSPB1, GLCCI1, SLF2, RPS29, DHCR24, GTF2H1, MRPS27, ADCY7, FAM193B, TMSB10, MKNK2, PTPN1, GSTP1, EIF1, TRIM37, TXNRD2, POLR1B, CLASP2, COMT, PFKP, IFT88, MCM8, LRIF1, SLC38A1,
XYLB, CANX, KMT5A, STK40, CNTRL, VPS8, NDC1, ZNF207, SEC63, HDAC2, ABHD2, ARHGAP17, CTNNB1, CFDP1, CMBL, NGLY1, CDC42SE2, AKAP11, RCOR1, SMC5, CFH, SNAP29, MAP3K3, ACSM3, ZNF121,
GPATCH4, TRAPPC12, NMU, ZMYM4, CLN6, UVRAG, RHBDD2, ZNF451, CAMSAP2, UBB, KIF14, ABL1, MNAT1, DDI2, ATP1A4, HBG1, GSTO1, MCM7, ZNF146, STYXL1, CREB5, PREPL, CTDSPL2, EIF4G3, PLCD1,
PGM3, YARS2, TRIM38, ABCC5, CEP135, PTPRC, RHOA, NCALD, DDX54, ABCE1, ITFG2, SERP1, TUFM, PWWP2A, ATXN10, AMBRA1, DNAH14, PDIA5, POLE2, SNRPC, SRPK2, PPP3CA, GRIN2D, HNRNPF, ELOVL6,
WDSUB1, WDR27, NEMP1, WARS1, NRDC, MMAB, PTPN7, DNM2, UBAP2L, SAFB, RASSF3, TXNRD1, EMC1, GMPS, FBXL20, HYCC1, DNAJA3, NOC2L, BCAP31, EEF2K, PDSS2, SPTBN2, LMBR1, EMC3, SEC13,
RCL1, MYL6, VRK1, PRKN, METAP1, LMNB1, TBC1D5, TRIM28, AP2M1, PKM, B4GALT5, SCYL2, MBTPS1, H1-2, FNIP2, EGLN3, MROH1, LDHD, UBR5, UBAC1, AHI1, FNDC3A, PPP2R2A, FAF1, R3HDM2,
TOR1AIP1, MECR, LSM8, ESRRB, DHX37, PPT1, SLCO1A2, MAU2, TUT4, HADHA, CAP1, JUND, LETMD1, ELP4, NKAPD1, ZC3H7B, NUP93, RPS12, MTX2, TRAK1, ASAP3, HMGN1, DBT, INTS10, SMARCA4,
TGOLN2, AGPAT3, MRPL40, MLH1, PTPN2, MCM9, ATG4C, PPP1CB, EDEM3, SIPA1L3, NARS2, EZH2, DDIT4, CAPN2, SLC6A8, RPLP2, SLC20A1, MPHOSPH9, KMT5B, RPL10A, DENND1A, TRA2B, SMAP1, DSG2, TAF4B
